Gene set: CPC020 HA1E 6H-buspar-10.0
Species: Homo sapiens
Database: Enrichr library LINCS L1000 Chem Pert
Set type: genes differentially expressed after treatment with a drug or compound
Resource: https://clue.io/

Up-regulated or higher (60):
PATJ, PDK3, KLHL35, EPS8, TFCP2, DPF2, HLA-DRA, CXCR4, CAST, MPZL1, TAX1BP1, AFF3, CEP104, ENDOU, COPS8, IL16, TJAP1, CDK7, KLHL9, CAPG, FASTKD5, MBNL1, CDC14B, TBC1D1, STX1A,
CDH3, MELK, SIGLEC8, CCL2, DUSP7, TM6SF1, ENPP1, AOX1, ABCC6, ST8SIA3, CSF2RA, ITGB1BP1, CD80, NRIP3, CIB2, ANK2, EPHX2, IL13RA1, HSPH1, LILRA5, NALF2, ZNF83, TAPBPL, SFRP1, EPM2A,
PMP22, CTNNAL1, ZWINT, IGHM, APOE, NPBWR2, ITPR1, KDM3A, DNMT1, SOS2

Down-regulated or lower (24):
CENPS, ATXN7L1, DPYD, DHX29, CA14, CCNC, BCLAF1, CDK10, BEX4, PHKG2, CHMP1B, SLC35F6, AQP1, SLC25A16, IDH2, APEH, PUM2, AKR1C1, ARHGAP28, ARRB2, NOP14-AS1, ARHGAP35, ETHE1, CDADC1
